Gene list: RPRD1A
Species: Homo sapiens
Database: Harmonizome dataset CM4AI KOLF21J CRISPRi Gene Perturbation Atlas
Description: regulation of nuclear pre-mRNA domain containing 1A. This gene encodes a cell-cycle and transcription regulatory protein. The encoded protein interacts with the cell cycle inhibitor cyclin-dependent kinase 4 inhibitor B and may function as a negative regulator of G(1)/S phase progression. This protein also forms homo- and hetrodimers with the protein, regulation of nuclear pre-mRNA domain-containing protein 1B, to form a scaffold that interacts with the C-terminal domain of RNA polymerase II subunit B1 and regulates several aspects of transcription. Alternate splicing results in multiple transcript variants. A pseudogene of this gene is found on chromosome 16. [provided by RefSeq, Dec 2014] (NCBI Entrez Gene Database, 55197)
Set type: gene perturbation
Association: gene-gene perturbation associations by differential expression of gene A following perturbation of gene B
Measurement: gene expression by RNA-seq

Increased expression (244):
IRF7 AKR7L SLC26A9 LRRTM2 CABP4 TNFRSF6B TTC21A OSGIN1 ADTRP CCL5 TMEM175 CHRND SLC5A1 CFAP70 VIT PRB2 SLC35D3 ACTL8 ELAVL4 CPED1 NCBP2L GJA3 SIX3 SLC6A18 KCNJ4
OLFM2 SFXN3 NPIPA3 MISP SLC44A4 CRYGN NT5E MYO1A ASGR2 NWD2 SPAG6 SLC10A6 EIF1 KYNU RGPD4 ARSF SLC39A5 CA3 ADAMTSL2 ABCG5 NOTUM GNAT3 C1orf146 MS4A15 UBA7
CLCF1 SAXO5 CPLANE2 CABCOCO1 SMIM38 CPHXL2 MYOCOS SMIM41 IRAG2 TMOD4 LDB3 SIM1 SOFU1 TMEM225B ACP7 CIMAP2 DRC5 EPCIP TEX53 IRF2-DT RPS21-DT LIPT2-AS1 SPAAR GREP1 H3-7
FRG2C ANO3 WDR64 PRR18 GLP2R TLR4 TLR1 S1PR1 SIM2 ZIC4 NR1I3 C3orf80 AXDND1 PIWIL3 MS4A13 FGFBP2 BDKRB1 WNT16 RAB36 LY6H ARMCX5-GPRASP2 GAPT CLEC6A ABCB11 NPIPB8
TAS1R1 IRF8 C16orf78 DHH LIME1 PHOSPHO1 GABRR3 IL12A DNAJC22 BATF2 PCDHGB2 FSHR UTS2B PRR15L IGF2R RASL11A SCNN1B POU3F2 B4GALNT1 PARL TP53AIP1 TEX19 C2CD4A ABTB1 INHA
CAMK2A APOC2 SCML4 QNG1 BTNL9 CLEC4E KCNS1 HUS1B HSD17B13 SNX31 ZBP1 ODF4 NOG MR1 KCNK7 PLAC8 AMER3 DCAF8L2 OTX1 LGALS12 RASA4 IRX4 IRX3 CLEC2A C16orf54
HPGDS PLA2G5 SPDEF ZNF835 PODN SMCO3 RIIAD1 OR52N2 PCDHGA12 LEP LOXL4 GALNT5 ZNF384 CAPSL C1orf105 DEFB134 SLC25A31 FITM1 MYLK2 QRFP TSPAN16 PANO1 ANXA8 SLX1B TGM4
ADRA1B EIF3CL PRAP1 LCP2 LRRC74B LRR1 EVI5 HNRNPA1L2 CCND2 ADCY2 SLC25A36 AMFR LYG1 AARD SCRG1 PDE1C TEKT5 LRRC37B A1BG FAM110C ATOX1 IRAK1 MPG TESC BZW2
YBX3 CXXC4 CPD COQ8B DESI2 DPY19L4 MMD GSTM4 CAPN6 CRIPTO3 PTER ATP13A3 PGPEP1 TUBB4A GRM5 PTPRA TRAPPC2 SYNGR3 LBR ZNF660 CARD11 RNF20 ASB7 NAIP DPM1
SGSM1 EFCAB10 LSM8 ZBTB46 SLC30A3 WDR5 NEBL MSH3 BACE2 NEU1 MAST1 ZBTB11 THAP12 P3H4 SERPINI2 PFKM SAFB2 MORC3 COL4A3

Decreased expression (130):
PCDHGB6 ZSWIM3 PIK3IP1 CACNA1I MED27 RPRD1A TNRC6A ADORA1 PITPNM3 FBXO3 RAB40A ACSM3 RAB3A MLIP PDZK1 MTMR14 TAF1A DNA2 SPDYE16 POLR1C SCUBE2 SGCG AP1G1 SARDH ANKZF1
INSIG1 MCUB GTPBP10 CBLC ZNF398 FAM229B TBX19 ZNF429 ZBTB12 CYP11A1 SAFB F7 HCRTR2 INSYN2B LRRIQ4 TTLL9 SULT1A2 FDXACB1 BHLHE41 CNTN5 PRRT4 MYH15 KCNAB3 TMEM236 AGT
MTNR1B IL15RA LBHD1 RXFP1 PI15 TRIM17 MAGEA4 ERN2 CACNA1F CFAP157 B3GNT4 RARA CCDC159 EFCAB5 ERICH6B ADAM7 NOS3 ENTPD3 FAM151A HCK ETV7 OGFOD2 MMAA CD38 LIF
WDFY4 SPRED3 SCG3 CDCA3 STK11IP ZNF717 POC1A LRRC59 STRA6 DENR PCID2 ARSB PARP6 CCT5 ARPC3 GRIA1 BRME1 APOC1 TRABD2B GPR34 TCTA TCP1 SLC45A1 DDX24 POLK
RLN2 SCAND3 RRAGC TAF6 LRRC8C KIF9 PLD5 MRPL11 FDFT1 S100A11 LRP8 CLDN10 ZMIZ1 ABT1 CEP44 NSUN3 COPB2 LTBP4 SUPT5H ZYX MEX3C LHX4 TMEM163 PPIP5K1 FGFR1
RCOR3 PLPBP SEPTIN4 DIP2A PPP1R9B
